Organism: Homo sapiens
Source: Enrichr library LINCS L1000 Chem Pert Consensus Sigs
Set type: genes differentially expressed after treatment with a drug or compound
Resource: https://maayanlab.cloud/sigcom-lincs/#/Download

Up-regulated or higher (249):
MTDH, S100A8, RPS4Y1, PUF60, ZC3H12A, MALL, KCNK3, TUBA4A, DUOX2, EPHA2, SLC39A4, PCNA, ACKR3, GSTO1, SMAD7, OPHN1, BICD1, JAM3, TM7SF3, DEFA4, GUCY1A1, ACP5, CD38, SLC47A1, SELPLG,
WASL, PRKCQ, MX1, PLAC8, KAZN, ARG2, IL13RA2, CIAO3, NPY1R, ZBTB38, HSD17B12, AMOTL2, KLHL21, BEX1, IFI44, L1CAM, CUEDC1, NUP210, PPP1R13B, GYG1, SLC46A3, CASP10, CHI3L1, PNMA8A, LTF,
GNAS, HSPA8, MMP9, SELL, ST3GAL5, C2CD2, RRAGD, PYGB, CCND2, PDGFA, S100A9, LY75, SLC26A2, CEACAM6, SLPI, POLR1D, CRK, OLFM4, IFI27, MAST4, TNFSF10, MSMB, CNOT4, RSAD2, ABLIM1,
NEFH, ZMAT3, CLTB, EYA2, FCGR3B, GABRP, AIF1, ACAP1, MTA1, IFI6, CXCL2, ENC1, SORBS2, ALOX15B, CLIC5, MAB21L2, RBM34, MRPS16, CHL1, PDZK1IP1, CANT1, RUFY3, S100A12, CD163, NEFM,
EIF3A, AMD1, NKX3-1, AQP3, CD74, RGS5, NME4, ATP6V1D, MT1G, RGS4, NPY, RBP1, FRMD4B, RAP1GDS1, TNS1, TRAF5, GTPBP8, SLC6A14, KLK10, STOM, DDX21, IFI44L, KLK5, DRC9, PRRG1,
SLC7A7, P2RX5, PDLIM4, NSG1, HTRA1, LY6E, SELENOP, MSX1, PRDX3, HS3ST2, PROM1, SLC7A1, TENT5C, FKBP14, TNFSF13, GIMAP4, CFI, MGLL, LMO2, CSF2RB, CCSER2, G3BP1, BBX, MICALL1, DNAJC6,
GSK3B, PSIP1, ASRGL1, HOXB7, ZC3HAV1, XAF1, NFATC3, KRT5, FABP7, LYPD1, SF3A2, AHCY, ZKSCAN1, ELANE, LST1, SIDT2, STEAP1, TARBP1, SNAP25, FLRT3, NRCAM, FNDC3B, MSLN, FABP1, SMC1A,
PMEPA1, PSMA7, CTSS, CKS2, PFKFB3, CEACAM1, SERPINB4, SMAD2, GPX3, HSPA6, LCN2, ME2, CXCL1, BPI, UCHL1, SCGB2A1, GUCY1B1, ANXA3, CDH2, TGFA, RNASE1, KLK11, NPDC1, HSPH1, NRN1,
VCL, CTSG, NT5E, ST6GAL1, MYCN, CHODL, U2SURP, TPM2, IFIT5, EDN3, PTPRO, ADA, UCP2, IFIT3, SCRIB, PRKCB, CLC, BCL11A, DNAJA3, EFNB2, RIPOR2, ERAP2, YWHAB, PTGDS, TSPAN8,
CPM, MXRA7, GSTP1, ABAT, POLR2I, ALDH2, VIM, SFN, SLC15A2, KIF1A, DAPK1, CAPN3, KLK7, SMTN, TBCB, LGALS3BP, SORBS3, FAM171A1, DEFB1, MCAM, CXCL3, NCOA4, CEACAM5, CLU

Down-regulated or lower (244):
EFHD1, CPA3, SEC24D, IRS2, BIK, ADIPOQ, OSR2, CST4, PLPP2, CCN3, GYPC, CDK14, ASPN, CX3CR1, CD9, EDNRB, FAM13A, CDH1, NAMPT, SPINK1, KRT19, NR4A3, PFKL, HMGB3, RGS13,
PEA15, DLD, GTF2H4, COL4A5, RGS1, GRK2, GPX4, AKR1C1, CPT2, PSCA, TARDBP, ORC1, MEF2C, FGB, RNF128, MYLK, IKBKE, TPSAB1, LAMA4, OGN, TPSB2, PEX19, CD36, SPON2, PAEP,
S100A10, HNRNPH2, KCNS3, SRPX, SERPINF1, ATP2B1, DNAJC12, IRS1, FGG, HAT1, RAB9A, DUSP2, FBN1, SGCE, PRDX2, GNAI1, IKZF1, MAPKAPK2, CHPT1, FAP, THBS2, COL1A2, AREG, IL7R, IMPA2,
EPS8, STC1, SRD5A1, SDHD, TRAPPC3, R3HDM4, HMG20B, MB, SLC6A8, TMPRSS3, ADH1B, FMO5, AKR7A3, APOLD1, TRIB3, AGT, FABP4, RTL8A, FGF13, ACTA1, ECT2, DIP2C, APOBEC3B, AGR2, MFAP2,
TFF2, INHBB, KRT18, CACNA1A, FOXF2, PEG10, MEX3D, CD55, RELB, SVEP1, TMEM259, NAT1, DAZAP2, VCAN, FNBP1L, SCUBE2, MLF2, IGF2BP3, TIMP3, NR4A1, LAMA3, SRI, GSTT1, INPP4B, GDE1,
LSM8, ARL14, REG3A, MLPH, THBS4, FOXN3, MTCL1, IFT81, TFF1, NR3C1, SEMA3C, HMGCS1, POSTN, GREM1, PPARG, FBLN1, FADD, CPB1, PACSIN2, COL3A1, RAD23B, SCGB2A2, TMEM158, AK1, NTRK2,
ANOS1, CLN5, COL14A1, AHR, COL6A3, ANXA10, PIP, AKR1C2, SFRP4, TKTL1, ARNT2, CTSE, PANK3, TAGLN2, PRPF31, PLIN1, ACKR1, DAP, DHRS2, SERPINI1, ALPP, RALGPS1, TFAP2C, COL5A1, TNFRSF11B,
SRGN, LYST, CTSK, TGFBR2, GLUL, STK39, TMEM267, FUBP1, PDAP1, COL5A2, UBE2E3, NID1, CBS, NR2F1, NDUFA5, CCR7, NLRP2, CST1, DSP, SHMT2, COL1A1, NR4A2, GAL, SHOX2, PDK4,
TFPI, RGCC, ACTG2, SLC16A6, BCL6, BSG, ABCC8, PDGFRL, OAZ1, FCMR, CTLA4, SGPP1, EPCAM, ALCAM, FZD5, DYNLT1, WT1, CITED2, FAM3C, TFF3, KRT7, FHL1, EPB41L4B, APH1A, RAB17,
SDC4, TOX3, SLC7A11, GNG11, PPM1B, COL15A1, EI24, DUSP1, SIRT3, PBX3, GSDME, DST, PAK1, SOX11, IGFBP4, E2F2, TMEM14A, MAGEF1, IFRD2

Set: Little-Saas
